Organism: Homo sapiens
Source: Enrichr library LINCS L1000 Chem Pert
Set type: genes differentially expressed after treatment with a drug or compound
Resource: https://clue.io/

Up-regulated or higher (66):
NFKBIE, ASRGL1, APC2, DLEC1, DCUN1D4, GSDME, EIF2B3, GYS1, GNAT1, DNAJB5, GFPT1, ABCE1, CD74, CSGALNACT2, ALDH3B1, ESR1, BAZ2A, GNL3L, AOAH, HNRNPM, CCZ1, ALDOB, CRTC3, PUM2, UGDH,
LPGAT1, RASGRF1, IGFBP1, FGA, ADCK2, ACO2, ZWINT, HOMER2, KCNK5, FZR1, GOLGA1, IMPDH1, IFNA2, NRG1, CALY, FKBP1A, APOOL, PDE6G, SLC25A4, GRM4, CRY2, PLP2, PSMF1, C1orf35, RAE1,
GRIK1, BCL2, DEXI, CD58, APOE, EGFL6, AKR1C1, UGGT1, PPIG, SIRT3, CENPS, GUCY1B2, APBA1, CD84, ADA, ITGB4

Down-regulated or lower (70):
ABI2 ABR ACD ADAP1 AGXT ALDH18A1 ALDH3A1 AMPH ANK1 ANKRD10 ANKRD26 ASF1B ATP6V0C BHLHE40 CAPN10 CHAC1 CLEC7A COX7C CPNE6 CPOX DDX10 DDX31 DFFB DNAJB4 DNMT1
DPY19L2P2 DRD1 EDN2 EFCAB11 EHBP1 EIF1AX EIF5A EPAS1 FSD1 GAR1 GATA3 H2BC8 IFT81 ITGB1BP1 ITGB5 KLHL9 KRT16 LAMB4 LHFPL6 LIMK1 LOXL3 MAB21L1 MBD3 MLEC MTHFD2
NEU2 PRAMEF11 PSG3 PSORS1C2 PTPRK PWP1 RAB3GAP2 RAD50 RPL3 SPICE1 TCF21 TERF2IP UCP3 ZNF512B ZNF783 ZNF787 ZNF79 ZNHIT2 ZNHIT3 ZNHIT6

Gene list: CPC014 A375 6H-uzi/1930680-10.0
